Silenced gene: TSPAN4
Species: Homo sapiens
Database: CM4AI KOLF21J CRISPRi Gene Perturbation Atlas, Harmonizome

Up-regulated genes (255):
ACADS, ADAD2, ADD2, ADGRF5, ADGRG7, ADRA1B, ADRM1, AGBL3, AIPL1, AKNAD1, AMY1C, ANKIB1, ANKK1, ANTXRL, ANXA1, AOC3, AP3M2, AP3S2, APOBEC3H, APOBEC4, APOD, ARHGAP36, ARL14EPL, ARMCX5-GPRASP2, ASIC3,
ATOH8, ATP6V0D2, BIN2, C11orf16, C1QTNF9B, C22orf31, CABP4, CACNG1, CARD18, CARD9, CATSPER3, CATSPERD, CCDC102B, CCDC40, CCDC57, CD34, CD6, CDHR4, CFAP157, CFB, CHRD, CILK1, CIMIP6, CLDN22, CLEC18A,
CNMD, COMP, COX6C, CPA2, CPB2, CRB1, CRTAM, CTAGE1, CX3CL1, CXCL2, CXorf65, CYP2A6, DDIT4, DENND5A, DLL4, DMAC2L, DMRT3, DMRTC2, DUOX2, EDN3, ELOA2, EPO, ERMN, ERO1A, F2RL2,
FAM135B, FAM234B, FAM89A, FMO2, FMR1NB, FOXE3, FSCN2, FZD1, GAREM2, GAS2L2, GDF9, GGN, GH1, GJA3, GNG8, GOLGA8M, GP5, GPNMB, GPR21, GPR52, GPRASP3, GRIA2, GRTP1, GSK3B, GZMM,
H2BW1, H2BW2, H3C13, H4C14, H4C4, HAND2, HAUS2, HBA2, HDAC8, HEMGN, HES1, HHATL, HIKESHI, HMGXB3, HPR, HS6ST1, HSPB2, HTR6, HUS1B, IFNK, IL22RA1, IMPG1, IMPG2, ITGAD, JAML,
KBTBD6, KCNA5, KCNK4, KHDC3L, KL, LMX1A, LONRF3, LPO, LRRC56, LRRC70, LYL1, MANSC4, MAS1, MIOX, MIP, MRGPRX3, MSH5, MUC13, MUC22, MYF6, MYH7B, MYO1G, MYO7A, NAPSA, NEU4,
NFAM1, NGB, NHERF4, NIM1K, NLRP14, NOTCH1, NPPB, NPY1R, NTRK2, NUGGC, NUTM2A, OPRM1, OR2A25, OR2B11, OR56A3, ORMDL1, OSMR, OSTN, P2RX6, P2RX7, PCDH9, PCDHB1, PCDHB6, PCDHGB1, PI16,
PKP1, PLD5, PNLIPRP1, PRB1, PRDM9, PRICKLE4, PRPH, PSG1, PSMA8, PTBP3, PXMP4, R3HDML, RAB19, RAET1E, RCHY1, RHEX, RHOJ, RNF144B, RRAD, S100A1, SAMD11, SEC14L4, SECISBP2L, SERTM2, SIAH3,
SIGLEC9, SIM2, SKOR1, SLC25A26, SLC25A52, SLC39A5, SLC6A2, SMPDL3B, SNAP23, SORCS2, SOX11, SOX2, SPACA5, SPAG6, SPATS1, SPDYC, SPINT3, SPRN, SPRR2E, SRXN1, SSMEM1, TBXT, TEDC2, TEKTL1, TGM5,
TIFA, TINCR, TLCD3A, TMEM138, TMEM169, TMEM235, TMEM59, TMPRSS6, TMSB4X, TNFRSF19, TNFRSF4, TNIP3, TNS4, TRAF5, TREX2, TXLNB, UCP3, UGT2B4, VIT, VPS50, VRK2, VWA7, ZAP70, ZC3H11B, ZEB2,
ZNF251, ZNF609, ZNF662, ZNF98, ZNRF1
